# BC-76-HY47_10uM

Organism: Homo sapiens
Source: Harmonizome dataset NIBR DRUG-seq U2OS MoA Box Gene Expression Profiles
Set type: drug perturbation
Association: gene-drug perturbation associations by differential expression of gene following drug perturbation
Measurement: gene expression by RNA-seq

Dose=10uM, Nvp-aew541, IGF1R inhibitor;MTH1 inhibitor targeting IGF1R, NUDT1 (Novartis, 11476171)

Increased expression (386):
NNMT, NPC2, FDPS, ITM2C, MT2A, SH3D19, ATP6V0B, SQSTM1, FDFT1, CD63, RPL23, DHCR7, ITGB5, SERF2, RPL13A, TIMP1, ERG28, FTH1, GPX4, RPL19, IGFBP7, GDF15, UBC, GLRX, CD9,
MVD, KRT18, RPL15, TMEM97, CTSB, TMSB10, SCD, RPL28, MRPL13, CCN2, SOAT2, C19orf33, RPL4, QPRT, HDAC5, MT1E, NSDHL, NUPR1, COX7C, RPS9, AVPI1, HMGCS1, GABARAP, CST3, MS4A15,
LAMA1, TNNI3, FTL, CTSL, IL18, RPS3, KISS1, RPLP2, SAT2, RPL3, BLVRB, MYL12A, RPS19, PHC2, CITED2, GRN, BEX2, RACK1, DHCR24, TMBIM6, SOD2, CCL3, MSMO1, RPL10A, ACSS2,
RPL6, TUBA1A, SDC4, TPST1, EEF1D, PFDN5, CRYAB, FADS2, MGST3, SMIM29, RPS11, RPL37, IFITM3, ID3, GUK1, MFGE8, RAB32, CCL4L2, TM4SF1, IER3, RPL18A, UXT, AKR1A1, TPT1, RSL24D1,
ALKBH7, CUTA, CMTM3, RNASEK, MYL12B, SLC3A2, PMEPA1, LRRC8A, ZNF114, SSR4, UBA52, GSTO1, SAA2, SYTL3, SLC25A3, ETV4, EGFL7, SLC2A3, PSME1, COX14, RPL26, CLTA, KIFC3, SCG5, PLCD3,
CYSTM1, MYL2, FAU, OPTN, RPL7A, CCL4, GNAS, COX4I1, CEBPD, TMEM45A, AUP1, SCARA3, ABTB1, RPL31, SSR3, PTP4A3, RPS19BP1, TRAPPC6A, RPL9, WDR45, GOLT1A, RPL5, RPS8, CD59, RPS2,
GPNMB, C12orf57, HMGA1, RPS10, AP1M2, RPS15, IL6, MAFF, GSTP1, BLOC1S1, RNF181, IFITM2, TNFRSF12A, RPL38, ATP6V0E1, SFTPA2, SLC25A37, LY6E, MUSK, RPL12, TMBIM1, EEF1A1, HRNR, YPEL3, ZNHIT1,
FOSL1, PLK3, PLAT, HMOX1, RPS25, POLR2G, SERINC3, LMBR1, TMEM219, ERGIC3, ETHE1, CXCL8, PPP1R18, ARPC1B, DLGAP4, PRDX5, CLEC1B, SH2D5, PPP3CA, SERPING1, RPS4X, RELB, CASP4, EIF1, HS1BP3,
ETV5, DBI, TSTD1, A2M, EMP1, NFKBIA, GRINA, DUSP2, FAM167B, SPNS1, LEPROT, RPS24, PLAC8, VGLL4, PSMB8, IL24, MT1H, TIMP2, CDKN1C, ITM2B, CAMK2N1, RGL2, RPSA, MVP, LGALS3,
TMEM258, LTB, OCIAD2, BAX, IFNGR2, MZT2B, INSIG1, MFAP5, TRAF4, S100A13, PRR9, NFKBIE, KDM5B, MAF, FST, ASAH1, HEXA, OSMR, VEGFB, STX3, SELENOP, GPR176, RPL8, RPS15A, CLIC5,
IER2, TMEM256, DUSP12, RPL27A, DCDC2C, RPL11, C1S, SUN3, SLC67A1, TGM2, S100A4, KLHL24, ECI1, MIEN1, ITGA3, COX6B1, ABHD4, DDTL, RFTN1, PIK3IP1, NCK2, TNFSF9, NOP10, IFI30, HLA-B,
TNIP1, RBMS2, NFKB1, DOK5, EIF3D, MIMS2, NDUFB11, HINT2, GNPDA1, CCL2, TRAPPC2L, RPS27, PTRH2, TOM1, KRT34, RPL29, HLA-A, YIF1A, WIPI2, RPL36, TRMT112, NEURL3, APRT, SNTA1, CTSA,
FASN, PKD1L2, TRIM25, STOM, BEST1, GABARAPL1, NBDY, BATF, EMP2, CATSPER1, EIF3L, COX6A1, RPS18, COPRS, NDUFB4, NOP53, MMAB, RPL35, F2R, RPS27A, RAB31, RPL36AL, HMGCR, OAS1, EPHA2,
LEMD2, RPS13, NOSIP, SELENOM, PRDX4, SP140, DRC4, MCTP1, EDN1, SPHK1, KCNH8, VAT1, PI4K2A, FRMD6, SMDT1, RPL14, SHC1, NDRG1, NBEAL1, HLA-E, CORO1B, HBP1, TMEM86A, TATDN2, IFFO1,
ZNF622, HSD17B7, SLC30A3, SIRT2, PHLDA3, COX5B, SYPL1, LAMTOR4, EXD3, RXRB, LRP10, RPS16, IL32, PDGFRB, SHC2, AIG1, LRRC75A, COX5A, SUPT4H1, MAGED2, OAF, CERS4, TRIP6, YY1AP1, AEBP1,
MAN2A2, COL13A1, IL4I1, CSNK2B, PRRG1, NFKB2, RPL18, CHURC1-FNTB, HEPHL1, DNMBP, CNPY2

Decreased expression (260):
EDN2, DTYMK, NDUFAF8, RRM2, JPT1, CALB2, TPI1, HNRNPAB, SRMS, TPM1, TUBG1, SERPINH1, SLC25A21, SUMO2, PSMD2, PDLIM1, TEDC2, BIRC5, FKBP4, TFDP1, DNAJC5, UBE2C, KRT75, CRABP2, PFDN1,
SDC1, CCT7, SSRP1, MTHFD2, PPM1G, PDZD2, NF2, CSE1L, KRT80, COTL1, XRCC6, ADRM1, CPA4, GLS2, PRDX1, CENPM, HRCT1, HNRNPD, DHRS2, TRIP13, POLR2E, PDLIM7, PSMD3, POTEF, USP5,
CHAC1, THY1, CLDN4, NES, CS, PSMD8, RBM14-RBM4, SNRNP25, TMSB4X, GPC1, CIRBP, CCNE1, FOXS1, EIF5AL1, EIF3C, KPNB1, EIF3B, MRPS34, NOP56, IPO4, HNRNPA2B1, DNMT1, RUSC1, PRELID1, TK1,
KDM1A, RUVBL1, HDLBP, THOP1, CNOT9, LOC112694756, TIMP3, GNB1, ANAPC5, SMARCA4, CCNI, TMEM37, VPS72, SPARC, ILF3, KRT81, LMNB2, DYNLL2, AURKB, FANCA, COL1A1, CRELD2, BOP1, USP39, CKAP5,
YWHAH, RAN, TMED9, EEF1A2, CDKN3, CENPO, MELK, TAGLN2, TACC3, TRIM16, ATP5MC1, HSPB1, CRIP2, AP2M1, CNN1, CREB3L1, PCBP1, SUV39H1, XPO5, WDR18, DNAJC9, MCM3, EIF4EBP1, GTF3C5, MARCKSL1,
POC1A, NCAPH2, PPP4C, EARS2, PRPF19, UNKL, MAB21L4, TOMM40, STMN1, RTF2, DBNL, HSP90AB1, STIP1, SAFB, MRPL30, SRSF2, FANCG, MYBL2, VCP, SDSL, AP2S1, GTPBP3, CYB561, NCAPD2, TAF6,
SF3A1, PPP2R1A, ZWINT, MRPS11, PTGES2, HR, TENT5B, ESPL1, TRIM28, INTS4, MICALL2, ZCCHC17, HAUS8, CAPNS1, CALM3, CBX1, HSPA5, ELAVL1, DNAJB1, MCM7, MAGED1, FSCN1, GLIPR2, FOXO6, SPTAN1,
CLPB, CA12, KCNG1, ACTG1, TEDC1, PYCR1, CHD4, PSMD11, LZTS1, PCBP4, NEFL, SNRPG, CENPX, FDXR, MTG1, POLDIP2, BUB1B, FUS, MXD3, TCP11L1, IMPDH1, KIF5B, EIF6, EIF5, HSD17B10,
CDCA3, KREMEN2, DSN1, POP7, DNAJB2, EIF3I, CEP55, HIRIP3, TBCD, RHOB, TCF19, NELFE, CKAP4, SNX5, FLOT1, RAB7B, CBX2, E2F1, SIVA1, MRPL12, PHF19, RNF216, ZNF467, ARF1, CALM1,
PKM, CNDP2, SERPINE1, UBR7, UBL4A, DNAL1, POLA2, UGP2, MTHFD1, EXOC3, NCS1, MAPK12, KIF4A, GAR1, RNPS1, AKR1B1, ADA, DPYSL3, VARS2, SND1, KIF18B, YWHAQ, GAMT, FGF21, BOLA3,
SRSF3, MLF2, MED16, MRPL37, SREBF1, REXO2, ARL6IP1, RBM3, DENR, ATP6V0C

Link: https://pubchem.ncbi.nlm.nih.gov/compound/11476171
